BB-16-BE49_0.1uM
Homo sapiens, Harmonizome dataset NIBR DRUG-seq U2OS MoA Box Gene Expression Profiles

Dose=0.1uM, Indacaterol, beta2-Adrenoceptor Agonists targeting ADRB2 (Novartis, 6918554)

Link: https://pubchem.ncbi.nlm.nih.gov/compound/6918554
Set type: drug perturbation
Association: gene-drug perturbation associations by differential expression of gene following drug perturbation
Measurement: gene expression by RNA-seq

Increased expression (5):
- GH1 (growth hormone 1)
- CRYAB (crystallin alpha B)
- RHOG (ras homolog family member G)
- RPS13 (ribosomal protein S13)
- PHPT1 (phosphohistidine phosphatase 1)

Decreased expression (2):
- SLC8B1 (solute carrier family 8 member B1)
- ADAM19 (ADAM metallopeptidase domain 19)
